# Gallic acid_SNU-423

Organism: Homo sapiens
Source: Harmonizome dataset Tahoe Therapeutics Tahoe 100M Perturbation Atlas
Set type: drug perturbation
Association: gene-drug perturbation associations by differential expression of gene following drug perturbation
Measurement: gene expression by RNA-seq

Gallic acid perturbation in SNU-423 cell line (Tahoe Therapeutics)

Increased expression (100):
COL6A3, AKAP12, SPARC, VEGFA, MYH9, MSN, GLIS3, BNIP3, HIVEP2, HDAC9, VCAN, IGFN1, APLP2, AHNAK, IMMP2L, EEF2, DST, COL5A1, ETS1, UGCG, PCBP2, PPFIBP1, ASPH, MCL1, FRMD4A,
ABCA1, FMNL2, MACF1, TANC2, UBA6, SEPTIN9, KCNMA1, VMP1, TBC1D8, USP9X, ITGA3, RPL3, CTNNB1, PLIN2, ENO1, ZSWIM6, CCNL1, EEF1A1, MLPH, AGAP1, SPOCK1, HMGA2, FLNB, SPTBN1, LAMC1,
TIMP2, POTEF, EPAS1, INTS6, EIF4B, ITPR3, MYOF, EFNA5, PHLDA1, MED13L, PPP1R15A, MYO10, AKAP13, ITGA2, SFPQ, WWTR1, MAGI2, GPC6, BRD2, TNS3, SVIL, IRAK2, TGM2, BCL9L, TXNIP,
NR3C1, EDIL3, TNIK, DYNC1H1, ATP2B1, NEDD4L, DUSP10, AHR, ENO2, ATP13A3, HNRNPA1, YAP1, TENT5A, C3, ABCA5, SOX9, EGFR, WDR27, P4HA1, PABPC1, F2R, UBASH3B, NFE2L1, SPSB1, TMEM132D

Decreased expression (100):
- VIM (vimentin)
- HSPA5 (heat shock protein family A (Hsp70) member 5)
- TPT1 (tumor protein, translationally-controlled 1)
- GAPDH (glyceraldehyde-3-phosphate dehydrogenase)
- HLA-B (major histocompatibility complex, class I, B)
- IER3 (immediate early response 3)
- FN1 (fibronectin 1)
- RPS24 (ribosomal protein S24)
- NAMPT (nicotinamide phosphoribosyltransferase)
- HSP90B1 (heat shock protein 90 beta family member 1)
- ARL6IP1 (ARL6 interacting reticulophagy regulator 1)
- TRIO (trio Rho guanine nucleotide exchange factor)
- MKI67 (marker of proliferation Ki-67)
- SOD2 (superoxide dismutase 2)
- KDM3A (lysine demethylase 3A)
- GNAS (GNAS complex locus)
- HLA-E (major histocompatibility complex, class I, E)
- TMSB10 (thymosin beta 10)
- ITGB1 (integrin subunit beta 1)
- TPM4 (tropomyosin 4)
- P4HA2 (prolyl 4-hydroxylase subunit alpha 2)
- RPL35A (ribosomal protein L35a)
- CENPF (centromere protein F)
- ANLN (anillin, actin binding protein)
- PNRC1 (proline rich nuclear receptor coactivator 1)
- ZMYND8 (zinc finger MYND-type containing 8)
- PGK1 (phosphoglycerate kinase 1)
- RPS6 (ribosomal protein S6)
- MARCKS (myristoylated alanine rich protein kinase C substrate)
- SMC4 (structural maintenance of chromosomes 4)
- DCBLD2 (discoidin, CUB and LCCL domain containing 2)
- ACSL4 (acyl-CoA synthetase long chain family member 4)
- TUBB (tubulin beta class I)
- TOP2A (DNA topoisomerase II alpha)
- RBM39 (RNA binding motif protein 39)
- RB1CC1 (RB1 inducible coiled-coil 1)
- ARPC2 (actin related protein 2/3 complex subunit 2)
- KIF4A (kinesin family member 4A)
- SCD (stearoyl-CoA desaturase)
- RTN4 (reticulon 4)
- RRBP1 (ribosome binding protein 1)
- DEK (DEK proto-oncogene)
- PAPPA (pappalysin 1)
- WSB1 (WD repeat and SOCS box containing 1)
- RPL26 (ribosomal protein L26)
- HNRNPA2B1 (heterogeneous nuclear ribonucleoprotein A2/B1)
- SDCBP (syndecan binding protein)
- OSMR (oncostatin M receptor)
- POLR2A (RNA polymerase II subunit A)
- KLF6 (KLF transcription factor 6)
- MORF4L2 (mortality factor 4 like 2)
- AP3B1 (adaptor related protein complex 3 subunit beta 1)
- SLC38A1 (solute carrier family 38 member 1)
- HIF1A (hypoxia inducible factor 1 subunit alpha)
- PTMA (prothymosin alpha)
- RPL36A (ribosomal protein L36a)
- NCOA7 (nuclear receptor coactivator 7)
- ZFAND3 (zinc finger AN1-type containing 3)
- GAS2L3 (growth arrest specific 2 like 3)
- RPL34 (ribosomal protein L34)
- LCORL (ligand dependent nuclear receptor corepressor like)
- HDLBP (high density lipoprotein binding protein)
- CASK (calcium/calmodulin dependent serine protein kinase)
- RPLP1 (ribosomal protein lateral stalk subunit P1)
- SRGN (serglycin)
- TPX2 (TPX2 microtubule nucleation factor)
- IFI16 (interferon gamma inducible protein 16)
- STAT1 (signal transducer and activator of transcription 1)
- MXI1 (MAX interactor 1, dimerization protein)
- RPS8 (ribosomal protein S8)
- CDCP1 (CUB domain containing protein 1)
- RAD21 (RAD21 cohesin complex component)
- ASPM (assembly factor for spindle microtubules)
- PARP14 (poly(ADP-ribose) polymerase family member 14)
- HLA-C (major histocompatibility complex, class I, C)
- SPAG9 (sperm associated antigen 9)
- LOC112694756 (uncharaterized LOC112694756)
- BTG1 (BTG anti-proliferation factor 1)
- KPNB1 (karyopherin subunit beta 1)
- VDAC1 (voltage dependent anion channel 1)
- PPFIA1 (PPFI scaffold protein A1)
- ARF1 (ARF GTPase 1)
- PRR11 (proline rich 11)
- EIF1 (eukaryotic translation initiation factor 1)
- RPLP0 (ribosomal protein lateral stalk subunit P0)
- NFKBIZ (NFKB inhibitor zeta)
- IRF2BP2 (interferon regulatory factor 2 binding protein 2)
- CANX (calnexin)
- ARFGEF2 (ARF guanine nucleotide exchange factor 2)
- PJA2 (praja ring finger ubiquitin ligase 2)
- RPL19 (ribosomal protein L19)
- CEP95 (centrosomal protein 95)
- RPL11 (ribosomal protein L11)
- RPL32 (ribosomal protein L32)
- RPL38 (ribosomal protein L38)
- UBE2I (ubiquitin conjugating enzyme E2 I)
- TMEM263 (transmembrane protein 263)
- CALM2 (calmodulin 2)
- MAP4 (microtubule associated protein 4)
- CAVIN1 (caveolae associated protein 1)
